Organism: Mus musculus
Source: Enrichr library RNAseq Automatic GEO Signatures Mouse
Set type: genes differentially expressed between conditions of a GEO RNA-seq study

Up-regulated or higher (250):
Wdfy4, Pik3cg, Mcl1, Csf2rb, Rassf4, Entpd1, Mpeg1, Ssh2, Gmip, Ier2, Dennd4b, Sall1, Nav3, Ctsl, mt-Co1, Csf1r, Gm42927, Prkcd, Tgfbr1, Mbnl1, Wdr81, Arpc1b, Pou2f2, Pik3ap1, Gpr34,
B2m, Nfatc2, Npc2, Adgre1, Ptpn6, Havcr2, Slc38a12, Slc11a1, Fcgr3, Socs3, Rgs10, Itgam, Plcb2, Slc7a8, Lyz2, Klf4, Cd53, Lcp1, Slc29a3, Celf2, Rnase4, Maf, Hpgds, Lama3, Bmp2k,
Tanc2, Nfkbiz, Nfatc1, Klf2, Rab3il1, Arsb, Cyth4, Lacc1, Cd84, Coro1a, Rnf213, Ccdc88b, Prmt2ip, Itgb2, Igfbp3, Gcnt1, Dock2, Hk2, Dennd4a, Kctd12, Jun, Trem2, Ppp1r9a, Stk10, Rab11fip5,
Srgap2, Ucp2, Ly86, Slc38a1, Ftl1, Ptprc, Mid1, Lpcat2, Pik3r5, Tbxas1, Rasa4, Ace, Fbln5, Tm6sf1, Nfkbia, Cd33, Lsp1, Gas6, Ap1b1, Fgd2, Zfp36, Dock8, P2ry12, Runx1, Sema3g,
Mknk1, Nhlrc3, Sox7, Abi3, Ptpre, Cttnbp2nl, Bin2, Acer3, Nckap1l, Itga6, Otulinl, Daglb, Vsir, Cd180, Fcrl2, Man2b1, Bin1, Kif21b, Apbb1ip, Egr1, Il10ra, Id1, Cx3cr1, Skil, Fermt3,
Golm1, Ccnl1, Hexa, Ptgs1, Arhgap4, Atp6-ps, Atf3, Slc15a3, Plcl2, Ly6e, Ier5, Ivns1abp, Fbln2, Cd68, Ttc7, Smap2, Stab1, Pld4, Skap2, Ptprj, Jmjd1c, Arhgap30, Arhgap45, Hexb, Hmox1,
Fchsd2, Tbc1d9, Plek, Jund, Tnfrsf1b, Csf3r, Mrc1, Ctsa, Ttr, Ighm, Phykpl, Btg2, Fyb1, Psap, Spi1, Chd7, Smad7, Adam15, Slc6a6, Itpr3, Siglech, Irf8, Plcg2, Tmem72, Tpd52,
Npnt, Elmo1, Inpp5d, Grn, Ppp1r15a, Ctsd, Syt15, Nrros, C3ar1, Pik3cb, C1qc, Gas7, Naaa, Chd9, Vav1, Atp13a2, Fos, Camk2a, Pnpla7, Man1a, P2ry13, Abhd12, Ikzf1, Fosb, Cd86,
Unc93b1, Tcirg1, Tmem119, C1qa, Arrb2, Rgs2, Clta, Klf6, Irf5, Tnfaip3, Pde3b, Fmnl1, Ctsz, Snx5, Ctss, Junb, Basp1, Lair1, Dusp1, Sat1, Lgmn, Il6ra, Arhgap25, Parvg, Adcy7,
Adamts1, Apobec3, Ncf1, Kcnk6, Rps6ka1, Mertk, Prex1, Arl4c, Myo7a, Sirpa, Hhex, H2-Q4, P2rx7, Tmcc3, Laptm5, Hnrnpa2b1, Ptk2b, Jag2, Syk, Tent5a, Myo1f, C1qb, Abcc3, Sema4d, Ctsb

Down-regulated or lower (250):
Kcnj8, Ecm2, Slc12a2, Sytl2, Lamc3, Col1a2, Plxna1, Gpc3, Lama4, Adam12, Tbc1d1, Eva1b, Egflam, Septin5, Npy1r, Adam19, Prickle2, Btbd3, Cd248, 2310022B05Rik, Fads3, Pth1r, Dennd2a, Endod1, Fat1,
Ptprs, Postn, Klhl23, Arhgef25, Ano1, Fjx1, Parm1, Ajuba, Lin7a, Pde5a, Nrep, Ccdc3, Lamc1, Adamts12, Pdgfrb, Lrrc32, Irag1, Septin11, Pid1, Naalad2, Thra, Tnxb, Aspn, Arhgap6, Gprc5c,
Col5a1, Slc38a11, Ndst3, Atp1a2, Adamts16, Pcolce, Ptn, Sema5a, Pxdn, Arvcf, Zic4, Heyl, Plxdc1, Kit, P3h3, Plxnb1, Bmp1, Dennd2b, Pde3a, Ggt5, Pitpnc1, Pkia, Plekhg3, Nedd4, Chp2,
Col6a1, Trpc4, Abcc9, Scarf2, Sema6d, Cdh6, Slc16a12, Ankrd50, Nid1, Ptprk, Tnfrsf21, Mxra8, Ccdc80, Gper1, Enpep, Atp13a5, Ptpn13, Tbx2, Sdc3, Prkg1, Trib2, Cald1, Igsf10, Plod2, Slc44a2,
Nr2f1, Higd1b, Cap2, Filip1l, Gfra2, Pcdhgc3, Vtn, Tlr12, Fstl1, Lix1l, Tbx18, Mfge8, Inpp5b, Gucy1a1, Angpt1, Col4a2, Marveld1, Gucy1a2, Slc7a2, Cnot12, Septin8, Art3, Ednra, Bgn, Itga7,
Bcam, Rnd3, Pcdh18, Mprip, Inpp4b, Col26a1, Arhgef17, Pkd2, Ilk, Atp2a3, Foxd1, Mrc2, Ntn1, Ror1, Ddr2, Mcam, Cdh11, Slc19a1, Pla2r1, Setbp1, Jam3, Gnb4, F2r, Arhgap10, Septin4,
Sdc2, Maged2, Septin7, Rgs4, Kirrel1, Itgav, Tgfb1i1, Bmpr1a, Hey2, Adcy6, Lrig1, Ptprf, Dzip1l, Bicc1, Cacna1c, Mmp9, Trpc6, Dact1, Mark1, Prrx1, Gjc1, Pald1, Irs1, Lamb1, Dmd,
Plcl1, Nck2, Foxs1, Itih5, Vcl, Rerg, Phldb2, Cspg4, P2ry14, Farp1, Loxl2, Pls3, Loxl3, Gucy1b1, Chn1, Trpc1, Hspa12a, Dkk3, Daam2, Mical1, Slc30a10, Obsl1, Xpc, Bmp5, Myo1b,
Pde8b, Dchs2, Ptk7, C1qtnf6, Tbx15, Antxr1, Slc6a20a, Prkar2b, Vstm4, Snx33, Ehd3, Col1a1, Emilin1, C1qtnf1, LHFP, Mical2, Ptpn9, Notch3, Adamts8, Lama2, Rgs5, Col3a1, Igf2r, Spry4, Zic1,
Plce1, Mmp14, Mapk8ip1, Septin9, A4galt, S1pr3, Map3k20, Pde1a, Fbn2, Mylk, Myl9, Nr2f2, Dag1, Nbl1, Epb41l1, Hic1, Itga1, Cnn2, Cryab, Axl, Arhgap42, Gpx8, Anpep, Fermt2, Atp1b2

Gene list: Brain Mural Microvascular Fragments GSE75668 1
Study: GSE75668
